Gene set: CPC004 PC3 24H-selamectin-10.0
Species: Homo sapiens
Database: Enrichr library LINCS L1000 Chem Pert
Set type: genes differentially expressed after treatment with a drug or compound
Resource: https://clue.io/

Up-regulated or higher (66):
ADCY2 ADH5 ANP32A APEH APOE ASB4 ASRGL1 BTF3P11 CASP1 CASP10 CAV1 CAV2 CDHR1 CEP76 CMPK1 COL1A1 CPA4 CPD CPNE3 CROCC DCAF10 DMRT1 DNAH9 DRD2 DUSP10
DVL2 EDA EHD1 EMC7 ENTREP3 EPN2 EPOR ERLIN1 FBXO9 GOSR1 GREM2 GRID2 GRIK1 GUCY1B1 GYS1 H3C3 HEMK1 HS2ST1 HSD17B11 ITGB3 JUN KIF5C LINC03124 MNAT1 NR2F6
PHKB PIN1P1 PMPCA PNLIPRP2 RASGRP2 RBM15B RRP8 ST3GAL6 TCP11L1 UNC93B1 ZNF783 ZNF787 ZNF79 ZNHIT2 ZNHIT3 ZNHIT6

Down-regulated or lower (57):
- ACOT7 (acyl-CoA thioesterase 7)
- ACTR5 (actin related protein 5)
- ADAM5 (ADAM metallopeptidase domain 5 (pseudogene))
- ADGRE3 (adhesion G protein-coupled receptor E3)
- ALOX12B (arachidonate 12-lipoxygenase, 12R type)
- AMD1 (adenosylmethionine decarboxylase 1)
- AMH (anti-Mullerian hormone)
- ARL1 (ARF like GTPase 1)
- ASNS (asparagine synthetase (glutamine-hydrolyzing))
- ATP6V1D (ATPase H+ transporting V1 subunit D)
- BCL6 (BCL6 transcription repressor)
- C2CD2 (C2 calcium dependent domain containing 2)
- C8orf44 (chromosome 8 putative open reading frame 44)
- CACNG1 (calcium voltage-gated channel auxiliary subunit gamma 1)
- CACNG2 (calcium voltage-gated channel auxiliary subunit gamma 2)
- CASK (calcium/calmodulin dependent serine protein kinase)
- CCNK (cyclin K)
- CDC16 (cell division cycle 16)
- CDHR5 (cadherin related family member 5)
- CDKL5 (cyclin dependent kinase like 5)
- CHRNA4 (cholinergic receptor nicotinic alpha 4 subunit)
- CNOT4 (CCR4-NOT transcription complex subunit 4)
- COX5B (cytochrome c oxidase subunit 5B)
- CR2 (complement C3d receptor 2)
- CRK (CRK proto-oncogene, adaptor protein)
- CYP2C9 (cytochrome P450 family 2 subfamily C member 9)
- DCAKD (dephospho-CoA kinase domain containing)
- DEGS1 (delta 4-desaturase, sphingolipid 1)
- DNTTIP2 (deoxynucleotidyltransferase terminal interacting protein 2)
- DSP (desmoplakin)
- EED (embryonic ectoderm development)
- EIF4EBP1 (eukaryotic translation initiation factor 4E binding protein 1)
- ELK4 (ETS transcription factor ELK4)
- FERMT2 (FERM domain containing kindlin 2)
- FOLH1 (folate hydrolase 1)
- FXYD3 (FXYD domain containing ion transport regulator 3)
- GABRG2 (gamma-aminobutyric acid type A receptor subunit gamma2)
- GPLD1 (glycosylphosphatidylinositol specific phospholipase D1)
- GRK3 (G protein-coupled receptor kinase 3)
- GUCY1A2 (guanylate cyclase 1 soluble subunit alpha 2)
- H2AC4 (H2A clustered histone 4)
- IKBKE (inhibitor of nuclear factor kappa B kinase subunit epsilon)
- KIFBP (kinesin family binding protein)
- KRT31 (keratin 31)
- LYRM1 (LYR motif containing 1)
- NTRK2 (neurotrophic receptor tyrosine kinase 2)
- OLFML2B (olfactomedin like 2B)
- PAFAH1B1 (platelet activating factor acetylhydrolase 1b regulatory subunit 1)
- PEX11A (peroxisomal biogenesis factor 11 alpha)
- PSME2 (proteasome activator subunit 2)
- PTPRC (protein tyrosine phosphatase receptor type C)
- RPL39L (ribosomal protein L39 like)
- STAT5B (signal transducer and activator of transcription 5B)
- TGFBR2 (transforming growth factor beta receptor 2)
- UBE2L6 (ubiquitin conjugating enzyme E2 L6)
- WASF3 (WASP family member 3)
- ZC2HC1C (zinc finger C2HC-type containing 1C)
